CDK2.CDK4.CDK5.MAPK1.MAPK3.SRPK2 CPC005 A549 24H:BRD-K41564320-001-01-2:10
Homo sapiens, KEA3, L1000FWD kinase drug targets library

Content: genes that change under drugs that target the kinase (L1000)

Genes (453):
DHRS3, SULF1, OSBPL3, MICAL2, TCF21, CLPTM1, RNASE4, SYNJ2, DPP4, PLA2G2A, CPB1, DPYSL3, RIOK3, ZFP36L2, GSPT1, LGALS3, WSB1, TBL1X, APOD, SPINT2, RND3, KIF1A, P4HA1, TDO2, CCDC86,
LGALS8, TFF3, PCLAF, PPP1R13B, ELF1, OBSL1, SF1, TPI1, CDA, CDH1, AKAP12, PHACTR1, HOXB6, REC8, LGALS1, SET, IMPA2, H2BC12, MAVS, MBNL2, TSPAN8, CDCA4, SHB, HGF, ABHD2,
KLF5, EMILIN1, SPART, COTL1, NOTCH1, CCNE2, ELF5, ANXA3, PDGFA, PHACTR4, CXCL14, HLA-DPA1, OGA, PPP2R3C, DLK1, PMP2, KLF6, CPE, CD1E, AGO2, RGS4, ATM, EFHC1, ZCCHC24, NID1,
COL1A1, ADH1B, SUN1, IFI27, TFAP2B, GAB2, EPCAM, ESRP2, MATN2, ETNK1, ABO, MFAP5, RPS6KA3, SVIL, MSMB, TMEM158, MAFB, RUFY3, DHRS2, COL6A3, IFIT3, SCRG1, LAPTM5, MLEC, PNOC,
SIK1, PDLIM3, SERPINA1, TOX3, NRIP3, RBPJ, FABP4, SH3BGRL3, IGSF3, XPOT, CLEC11A, FBLN1, MEF2C, EFS, FLRT2, ST3GAL5, KMT2A, FLT3, MECOM, STAT4, DDX60, TSPAN4, DDX3Y, ZNF266, TBX2,
DDC, ATF3, EIF1AY, KLF9, SACM1L, PTPRC, CAPG, HNRNPD, LAPTM4B, MGP, IGKV1-5, ACTG2, NEDD9, ESRP1, WDR19, SLC24A3, MACROH2A1, PSD3, DOK5, SUSD6, KDM5D, FLRT3, AGPAT5, WASHC4, KAT6B,
HOXA1, CCPG1, POLR3G, AK1, LPL, PRPF4, SLPI, MRPS2, TMOD1, NAMPT, CD40, SRSF6, CRK, OXTR, PLAGL1, PIP, ZMIZ1, NVL, SYNCRIP, DIPK1A, SFRP4, SRSF11, MIS18BP1, HERC5, OXSR1,
KRT7, PIR, STK3, POMP, SOX4, FABP1, IFI6, DST, CSRP1, SPRR3, ABCC4, ITM2A, DDAH1, SMTN, TARBP1, ARHGAP6, L1CAM, BTN3A3, LIMS1, PLS3, CTDSPL, LYZ, ARAP2, TIAM1, GPX3,
NID2, STIP1, SLC5A3, ZNF423, GADD45B, IGLV2-23, HOXA10, CADM1, SH2D1A, CRABP2, PLIN1, EFEMP1, NXN, TFPI, GATM, RFX5, RB1CC1, ZSCAN18, NDRG3, BGN, PBX1, TCF4, CHST7, MFHAS1, GRB2,
BTN3A1, A2M, CLU, CFI, TYRP1, TGOLN2, GALC, HOXA5, ADRB2, TMEM176B, QKI, PLAAT1, PAN2, CA2, IKZF1, HOPX, MARCKS, TMEFF1, APOB, MMP9, DPT, OPHN1, KCNMB1, BRINP3, ITGB1BP1,
CCND2, GSTA1, EIF5, CNN1, VPS37B, TGM2, F3, NFIB, TOP1, GRB14, TFDP2, TREM1, RBM39, JMJD1C, SKAP2, PTGS1, ALAS2, ANGPT1, F11R, NECTIN3, WASL, SPINK2, VOPP1, SERPINB2, COCH,
BAG2, MPZL2, OAS1, PPP1R14B, CD200, GNAS, CNOT4, GALNT10, FILIP1L, PIN1, TPD52L1, PARP2, MYH11, COL4A1, CAMK2G, RARRES2, FHL1, COL6A2, STC1, PERP, PLEKHA1, IFI44, AQP3, ERBIN, TMEM176A,
PPOX, TMC5, FCGBP, TENT5A, PGGHG, AOX1, TSC22D1, NEAT1, KDELR2, CPOX, RPS5, PSPH, XYLT1, ITGBL1, AMFR, TFRC, IGHM, LRP4, POLG2, MTA1, MAP7, ZMAT3, CXCL6, RSL1D1, SYBU,
RAB40B, DMTF1, PLXNC1, PLCL2, FKBP11, GAS1, RNASE2, CELF2, TRIM2, SUV39H1, USP9Y, SLC27A2, AZGP1, RAB11FIP1, VCAM1, ATP6V1D, IGFBP2, SMC1A, RPS6KA5, IGKV4-1, CHMP4A, LGR5, SORBS2, SDC2, COG2,
PROM1, COXFA4L2, RRP12, COL4A2, CYP1B1, ADD3, SCARB2, IFI44L, TNFSF10, IFIT1, SPINK4, LHX2, EIF4B, FKBP1B, ECHDC3, GRN, PTCH1, THBD, SLC2A4RG, TSC22D2, TXNIP, GOLM1, AHNAK2, GATA6, TRIM33,
ADIPOQ, ATP6V0D1, LZTFL1, DKK1, IFIH1, NGRN, YWHAB, KRT14, FZD6, GNAL, F2RL1, ITK, CCN3, FSTL1, SP100, GNA15, CASP2, BTN3A2, CCNA1, FNBP1, KRAS, DCT, TBX3, AP2S1, GREB1,
NDN, ACKR3, SERPINH1, NUP85, SMPDL3A, IL1RN, EPHA3, PAGE4, ALDH2, WFDC1, RPA1, PLPP3, TSPAN13, HNRNPDL, ADH5, SLC1A3, ZW10, IGFBP5, MANSC1, ANXA1, ZNF22, DENND1B, DSP, SPEN, HCP5,
ITPR3, NIBAN1, PELI1, DALRD3, SCGB2A2, TKTL1, SAT1, EPS8, TFF1, GSN, SETBP1, ERBB2, VAT1, SMC6, UAP1, IFI16, CSAD, SHROOM2, APOA1, CDC42EP3, SLC16A1, CA12, PFKFB3, SNAI2, COL6A1,
STAR, GALNT6, FBXL12
